Experiment: DNMT1 KO HUMAN GSE3699 CREEDSID GENE 2851 UP
Species: Homo sapiens
Database: ChEA3 benchmark signatures
Content: genes that go up after a single transcription factor is knocked out, knocked down or overexpressed (GEO study)

Genes (348):
ABCB4, ABCC3, ABCD3, ABHD14B, ACSL1, ACTA2, ACTN1, ACTN2, ADAM6, ADGRE3, ADORA1, AGRN, AKR1C3, ALOX5AP, ALPP, AMZ2, ANAPC11, ANXA9, APAF1, APEX1, APOC1, APOC2, APOL4, ARG2, ARL4A,
ARRDC2, ATL3, ATOX1, B9D2, BAAT, BARX2, BEGAIN, BHLHE41, BICDL2, BRAP, BST2, C1QTNF3, C4B, CALCR, CALHM6, CBY3, CCDC121, CCDC159, CCDC6, CCDC63, CCR9, CD1D, CD36, CDC42EP1, CDK17,
CDPF1, CEACAM5, CENPV, CFAP184, CGRRF1, CHAT, CHST7, CIB4, CLDN23, CLPTM1, CLUH, COLEC11, COTL1, COX7B, CRP, CRPPA-AS1, CSN3, CTU1, CXCR4, CYB5A, CYP4A22, DAB2IP, DCAF1, DDHD1, DDX3Y,
DEFB119, DHRS2, DHRS4, DIP2C, DNAJC24, DTL, DUSP2, EEF1A1, EID3, ERRFI1, EVI5L, FAM114A2, FAM171A1, FAM219A, FASLG, FASTK, FBXL14, FDXR, FERMT3, FGFBP2, FGG, FOS, FTMT, GALM, GALR1,
GATA2, GDF5, GLRA3, GLRX, GNAI1, GORASP1, GPR137, GTF2A1, GTF2IRD2B, GYS1, H2BC4, HBE1, HBG1, HMGB2, HMGCR, HPR, HRH3, HSD3B7, HSPA8, ID2, IGLV3-25, IGLV4-3, IL1R1, ING1, INSL4,
IRX3, ISM1, ITPA, KCNG4, KDM5B, KIF16B, KLF13, KMT2E, KRT16, KRT19, KRT33B, KRT39, KRT75, KRTCAP2, LILRA2, LINC01016, LRIF1, LRRC3B, LTBP4, LUM, LYL1, LYPLAL1, LYSMD3, LZIC, MAGEB1,
MAGEE1, MAL, MAP1A, MAP3K19, MAPK11, MAPK14, MARCHF2, MAST3, MB21D2, MBTPS1, MEAK7, METTL23, METTL27, MID2, MRPL18, MRPL2, MVB12A, MYZAP, NAT1, NDUFB11, NDUFB3, NDUFB5, NDUFB6, NDUFC1, NDUFS6,
NET1, NIBAN1, NIPAL3, NKAIN1, NKX3-1, NMUR1, NOP10, NOS3, NPSR1, NRG1-IT3, NRTN, NUDT12, NUP42, OR10K1, OSTC, OTUB2, PCNX3, PDC, PDPN, PERP, PGF, PIAS3, PIGU, PIR, PITPNM3,
PITX2, PLAC8, PLEKHG2, PLPP3, PLXNA3, POLA1, PON3, PPARGC1B, PPM1E, PRDX1, PTBP1, PWAR6, PYROXD1, QPCT, RAB32, RAB40B, RACK1, RANBP3, RANGAP1, RASGRP2, RASL11B, RBBP8, RBM33, RCBTB1, REG4,
RENBP, REPIN1, RHO, RHOH, RHOJ, RMDN2, RMI1, RNF139-DT, RPL11, RPL14, RPL21, RPL23A, RPL23AP32, RPL23AP7, RPL26, RPL31, RPL32, RPL39, RPL41, RPLP0, RPS12, RPS15A, RPS17, RPS18, RPS19,
RPS20, RPS29, RPS4X, RPS4Y1, RPS8, RUBCNL, RUNX3, RWDD1, SAT1, SAV1, SCG2, SCNM1, SCUBE2, SDC3, SEC61B, SELENOP, SELP, SEMA3A, SERPINE1, SFTPA1, SGK1, SH3BP5L, SIX2, SLC16A14, SLC22A15,
SLC23A2, SLC25A18, SLC43A1, SLC46A1, SLC5A6, SLC6A2, SLC6A4, SLC75A1, SMIM8, SMPD1, SMPD2, SNHG9, SNX3, SOSTDC1, SPARC, SPATA33, SPTBN2, STEAP1, STK32A, SWSAP1, TAP1, TBP, TCEAL3, TDRD5, TEK,
THYN1, TM4SF18, TMC6, TMEM106B, TMEM126B, TMEM53, TMSB10, TMX4, TNPO2, TNS3, TOX, TP53INP2, TRABD2B, TRAK1, TRIM25, TRMT2A, TTC28-AS1, TTC33, TXNDC8, UBE2W, UFSP1, UPK2, VASH2, VIM, VIPR2,
VKORC1, WDPCP, WDR19, WDR3, WIPI1, XBP1, XPC, ZBTB5, ZBTB7C, ZCCHC9, ZDHHC11, ZFAND4, ZFP36L1, ZNF235, ZNF302, ZNF329, ZNF365, ZNF436, ZNF438, ZNF512B, ZNF552, ZNG1C, ZNRF2
